# A549 PIRARUBICIN 10UM 24H

Organism: Homo sapiens
Source: Enrichr library Sciplex Drug Perturbation Signatures 2025
Set type: genes differentially expressed after treatment with a drug or compound
Resource: https://jaspar.elixir.no/

Up-regulated or higher (500):
TFPI2, GLB1, SLFN5, SYNCRIP, GAPDH, TNFAIP8, AHNAK2, ARHGAP18, BBS4, PROCR, PSMA4, ATP6V0D1, ZMAT4, ZSWIM7, SPECC1, NOL8, CDK6, PBRM1, TECPR2, BAZ2A, TANGO6, ITGB4, SUCO, SVEP1, TRIM56,
SERINC5, CORO1B, SMURF1, RDX, ABCA1, MTHFD1L, PARD3, NCOR2, RIC8B, ATP8B1, ORAI2, OGA, GSE1, ACTR2, XPO7, HNRNPM, REXO2, UBC, PLEKHA1, AK1, AAGAB, COPB1, BABAM2, SFTPA2, H3-3B,
TMEM131, GPX1, MAP1B, PDZD8, ACTN1, ANKLE2, MRTFA, THUMPD1, EPS8L2, FBXO34, ANK3, PGM2L1, COG5, TASOR2, PNKD, PCYOX1, TSG101, JARID2, BTBD10, VPS8, YBX3, HCFC1R1, SSH2, EEF2, EIF2S3,
CAPN2, ZFHX3, MFGE8, GRN, DST, MICAL2, CAP1, GOLGA2, WASF2, ATG7, LRP10, STIM1, LAMA5, RPL18, LPIN1, MTDH, RPS11, ACER2, RPS19, DDB2, PTBP3, NACC2, FMNL2, CNNM2, CSDE1,
ABTB3, REV3L, EIF4G3, TAF3, GPRC5A, ZKSCAN1, LDHB, NIBAN2, PKM, GNAQ, TNFRSF10B, FSTL4, TRPM3, APP, S100A6, SP100, EEA1, KCNH8, NUAK1, PLD3, GNB5, COX6C, FTH1, IDH1, HELZ,
CAPZA2, COPA, CDH2, SMAD3, EML2, MLLT10, METTL8, BRAF, ASTN2, GPATCH1, TRIML2, ABCA12, NT5C2, BCL2L13, CLTA, NDUFAF6, IKBIP, MDM2, RAB5A, MYOF, NBEAL1, KSR1, PRKX, NUFIP2, BLTP1,
DYNC1H1, CCDC186, SVIL, AUP1, LAMC1, TXNRD1, SLC7A6, XPC, WWC3, COL27A1, SNX1, C2CD3, DRAM1, CD82, NSRP1, TNFSF15, NUAK2, GSTP1, TNS3, HSPA4L, NCOA1, RPL35A, CHCHD10, ALDH3A1, HSP90AB1,
KRT7, TRA2A, BRD3, R3HDM2, KDM4B, AFF4, PRSS23, ADAR, ZFP36L1, N4BP2L2, GAA, STOM, PNPT1, EEF1A1, CTNNA1, TP63, RETSAT, RPS3, CCND1, S100A10, RPL10A, PAPPA, TKT, CYTH3, DCBLD2,
FBXL2, BHLHE40, MACF1, BTN3A3, RRM2B, SOX4, CMBL, TRANK1, FBXL20, EGFR, FBXO22, TMEM156, SDC1, CYP2S1, MTCL2, ATP6V0A1, PLK2, RPS17, NRG1, ABCA3, SGMS1, PPM1A, NEDD8, AKAP8L, NMNAT2,
SAMD4A, TRIM25, PRDX5, UBE2Z, ACSL3, DDX52, CHST11, UBE2H, MLF2, CYP20A1, COXFA4, KDM6A, MBNL1, CTSB, STAT3, CCDC88A, ARMC9, MAML2, SMYD3, EPB41L1, ITFG1, ABCC1, POLR2L, TNFRSF21, ATOSA,
GRB2, HERC4, SERPINB1, RPLP1, ANK1, CDC42EP3, PABPC1, DOCK8, TMC7, TRIP12, ITSN2, LARP4, GPX2, RPL37, DOCK5, CES2, EPHX1, WWC1, PPME1, FLNA, SLC38A1, SIPA1L3, FLYWCH1, TMEM65, BRD4,
EPB41L4A, NR5A2, HSD17B14, RNF103-CHMP3, NAV3, SYT17, FAT1, MYO5A, GDF15, KIF16B, SLC52A1, GPC1, RPL23, ESYT2, RPL8, RPS13, PRAG1, AKR1C3, SRGAP1, HSDL2, WDR70, RPL32, MACROD2, DCAKD, CEP250,
VPS13C, CALD1, TIGAR, IGFBP4, ZNF280D, PHPT1, DDX3X, TNFRSF10A, PLXNB2, POLH, FADS2, BMPR2, TEX9, DUSP3, TGFBI, SNX6, SPTBN1, PTPN2, SERPINE2, MSI2, TXN2, CEMIP2, APOBEC3C, TOP1, IGF1R,
TP53I3, ITGA3, ANXA4, EXOC3, WSB1, FOXO1, KRT18, UBR2, GCC2, HNRNPU, NUCB1, ZBTB4, TMEM192, FBN2, ERN1, NME1, TNRC6C, RPS27L, YWHAQ, SFSWAP, SCN9A, VTI1A, MGAT5, RAD17, FDXR,
DHRS7, MYO1B, WDFY1, RPL13A, RPS24, CDC42BPB, HEXA, TLN1, PLCD3, RFX7, RAB1A, NCKAP5, SESN2, HNRNPA1, NTN4, RPS6, NHS, ASAP1, BTG1, PAFAH1B1, ANKRD11, RBM20, MVP, TANC2, CYP4F3,
S100A4, RESF1, PGRMC2, ZSWIM6, TM7SF2, PHLPP2, AXL, KRT8, KMT2E, FBXL18, KPNA4, ETFA, CDPF1, NDUFA10, FAM222B, AKR1B10, RNF19A, KDM5B, ZMAT2, CTPS1, STRBP, TSPAN14, PEPD, PAPSS2, PFKP,
IP6K1, HMGCS1, LYST, SLC25A16, NTN1, ZBTB38, SQSTM1, PHLDA3, BLTP2, PLEC, RPS9, PSME1, ZNF704, ANAPC5, CPNE4, TEAD1, DDX23, ACTN4, RBCK1, ZNF33A, MAP2K4, PTPN14, RILPL1, COL4A5, ALDH3B1,
CFLAR, SCFD1, SGCD, RPL37A, ARPC5, BCL2L1, SERPINE1, KRT19, ZNF518A, MUSK, RPS23, UVRAG, PLOD2, RACK1, FASN, TMEM184B, VPS72, PALLD, MLPH, ETV6, SPTLC2, HSPB1, HEATR5A, FCHSD2, ST3GAL1,
KAT6A, TM7SF3, CTSD, RNF216, MYO6, FTL, CUEDC1, EFL1, TNFSF9, PKD1L2, SYTL2, CST3, PRNP, TRAM1, RBMS1, WIPF2, SULF2, NPEPPS, DSPP, GLRX3, POLR2A, AHNAK, KITLG, BDP1, TIMP2,
PPFIBP1, NKAIN3, INPP4B, BLVRB, YTHDC2, MAST4, CELSR1, EPB41, UBE2M, CXCL5, CREBBP, RNF121, SUSD6, RPS20, CHMP4B, DHX8, PPP1R12A, LRP1B, ATP6V1A, BMERB1, STAMBP, CSNK2A2, CYFIP2, RNF213, RPL15

Down-regulated or lower (499):
ABCC3, ABHD2, ACACA, ACBD6, ADAM17, ADCY8, AGFG1, AGR2, AHI1, AKR1B1, AKR1C2, AKT3, ALDH1A1, ANKRD17, ANKRD27, ANO6, ANP32B, ANXA1, ANXA2, AOPEP, AP1G1, AP2A2, AP2B1, ARHGAP11B, ARHGAP21,
ARHGAP26, ARHGEF28, ARID1B, ARL6IP6, ASH1L, ASPH, ASPM, ATAD2, ATAD5, ATE1, ATG10, ATP1B3, ATP2B1, ATXN2, AURKA, BCAS3, BICC1, BIN3, BIRC5, BIRC6, BMPR1B, BRCA1, BRIP1, BRWD3, BSG,
CA12, CACNA1D, CACNA2D1, CADM2, CALR, CAMK2D, CARMIL1, CBX5, CCDC138, CCDC92, CD109, CD151, CD320, CD44, CDC42BPA, CDK19, CDS2, CEACAM6, CENPE, CENPF, CENPP, CEP128, CERS6, CHCHD3, CHD4,
CHD7, CHD9, CIAO1, CKAP5, CLASP2, CLDN2, CLPTM1, CLSPN, CLSTN1, CMSS1, CNKSR3, CNOT2, CNOT4, CNTN1, CNTNAP3B, CNTRL, COA1, COL5A2, COP1, CP, CPLX2, CPSF3, CRK, CSGALNACT1, CSTF3,
CTBP2, CTPS2, CUX1, CWC25, CYP24A1, DAPK1, DCAF1, DCAF10, DCAF6, DCDC2, DCP1A, DCUN1D4, DDX1, DEGS1, DHDDS, DHRS3, DHX9, DIAPH2, DIS3L2, DLG1, DLG5, DLGAP5, DNA2, DNAJC1, DNAJC11,
DNM1, DNM2, DPY19L3, DSTN, DTX2, EBF1, ECHDC2, ECI1, EFNA5, EGLN1, EHBP1, EHMT1, ELF2, EML4, ENSA, EPS8, EXOC4, FAF1, FAM107B, FAM193B, FAM20B, FANCA, FANCC, FANCI, FBL,
FBXO11, FBXO17, FBXO46, FGB, FGFR1, FILIP1, FLRT3, FN1, FNDC3B, FOCAD, FOXP1, FRMD3, FUBP3, GABRB3, GALNT15, GATAD2A, GCLC, GCLM, GLIS3, GMDS, GNAI1, GPC6, GPCPD1, GRAMD1B, HACD2,
HDAC8, HGD, HIP1, HJURP, HNF1A, HOMER1, HSP90B1, HSPA9, HUWE1, IGF2BP3, IGFBP3, INTS7, IRS2, ITGB1, ITGB5, JMJD1C, KDELR1, KDM2A, KDM3B, KIAA0319L, KIF11, KIF13A, KIF14, KIF18A, KIF18B,
KIF1B, KIF20B, KIF4A, KIFC3, KMT2C, KNL1, KNTC1, KPNB1, KRT81, KTN1, LARGE1, LBR, LDHA, LGR4, LIN9, LLGL2, LMBR1, LMNB1, LNX1, LPAR1, LPGAT1, LPP, LRBA, LRP5, LRP6,
LSG1, LUC7L3, MAGT1, MAML3, MAP3K14, MAP3K20, MAP7, MARCHF7, MARK3, MBTD1, MCM4, MCM8, MCU, MED13L, MEGF8, MEGF9, MELK, METAP2, MGST1, MIPOL1, MKI67, MLXIP, MPG, MSN, MSRB3,
MTFR1, MTHFD1, MTREX, MTUS1, MUC5AC, MYADM, MYCBP2, MYO10, MYO19, MYO5C, MYO9B, NAA25, NBAS, NCAPD2, NCKAP1, NCOA2, NCOA3, NCOR1, NECTIN2, NF1, NFAT5, NFE2L2, NFIA, NFIB, NINL,
NLK, NLN, NOP58, NR3C1, NRCAM, NRP1, NSMCE2, NTRK3, NUCKS1, NUP107, NUP153, NUP43, NUP98, NUSAP1, OPHN1, P4HB, PACS1, PAICS, PAIP2, PALS2, PARG, PATJ, PBX1, PCDH9, PCED1B,
PDE10A, PDE3A, PDE4B, PDE4D, PDE8A, PDIA6, PDLIM5, PDS5A, PFN1, PHGDH, PHIP, PIBF1, PICALM, PIGN, PILRB, PIR, PITPNA, PKD1, PLA2G4A, PLCB4, PLCH1, PLEKHA5, PLSCR4, PMEPA1, POLA1,
POLA2, POLE, POLK, POM121, PON2, PPIB, PPP1R9A, PPP2R5C, PPP3CA, PPP6R3, PRC1, PRELID2, PRICKLE2, PRKCSH, PRKD1, PRKDC, PRR11, PSMD14, PTCD3, PTGR1, PTP4A2, PTPRM, PUM2, PYGB, R3HDM1,
RAB10, RAB3GAP2, RAD18, RAD21, RAD51B, RAP1B, RAP1GAP2, RAPGEF1, RASAL2, RBL1, RBM25, RBM6, REEP5, RFX3, RHOBTB1, RIN2, ROBO1, RPL28, RPN1, RPS29, RPS6KA3, RPS6KC1, RRAS2, RRBP1, RREB1,
RSBN1L, RSF1, RSRC1, SAE1, SCFD2, SEC11A, SEC13, SEC24A, SEMA3C, SENP6, SERBP1, SESTD1, SETBP1, SETD2, SETD5, SGCE, SH3D19, SH3PXD2A, SH3PXD2B, SHCBP1, SHTN1, SIK3, SLC12A2, SLC1A5, SLC20A2,
SLC22A3, SLC23A1, SLC25A43, SLC2A13, SLC35E1, SLC39A9, SLC7A11, SLC7A5, SLC7A7, SMC4, SMIM14, SMURF2, SND1, SNRPB, SP3, SPATS2, SPIDR, SRC, SRPK1, SSRP1, ST6GAL2, STIL, STK24, STK38, STX1A,
SUMF2, SYT1, TACC2, TAF15, TBC1D8, TBL1X, TBX18, TCF12, TCF7L2, TET3, TFAP2A, TFDP2, TFPI, TGOLN2, THOC2, THRB, THSD7A, TK1, TM4SF20, TM4SF4, TM9SF3, TMBIM6, TMED3, TMEM135, TMEM245,
TMEM41B, TMPO, TMSB10, TMTC2, TNPO1, TOP2A, TOP3A, TOPBP1, TOR1AIP2, TPI1, TPM4, TPX2, TRAK1, TUBA1B, TUBA1C, TUBB, UBA2, UBE2K, UBE2R2, UBR5, UGDH, UGGT1, UHRF2, ULK4, USP34,
USP9X, VAV3, VCL, VEZT, VMP1, VPS54, WAC, WDFY2, WDHD1, WWOX, XPO1, XRCC4, XRCC6, XRN1, YIPF4, YLPM1, ZBTB20, ZCCHC7, ZDHHC12, ZFAND3, ZNF148, ZNF638, ZNRF3, ZRANB3
